CPC006 A375 24H-16-hydroxytriptolide-0.08
Homo sapiens, Enrichr library LINCS L1000 Chem Pert

Set type: genes differentially expressed after treatment with a drug or compound
Resource: https://clue.io/

Up-regulated or higher (341):
ABI2, ACAD8, ACD, ADCK2, ADCY9, ADRA1A, AFF1, AGER, ALG12, ALPK1, ANKRD2, AP1S1, AP2S1, APBB2, APMAP, APOA1, APRT, ARHGAP12, ARHGAP19, ARHGAP33, ARHGEF12, ARSD, ASB4, ATP1B1, ATP2A3,
ATP2B3, ATP5MJ, ATP5PF, ATP6V0A1, ATP6V0A2, ATXN1, ATXN2L, BCL7C, BIK, BMP2, BRD3OS, BTF3P11, C11orf71, C2CD2L, C6orf62, CA3, CALHM2, CAPG, CBLL1, CCKBR, CCND1, CCND2, CD80, CDC14A, CDC14B,
CDKL3, CDKN2A, CGA, CHAC1, CLCN4, CLIP1, CMTM6, COLEC12, COLQ, COPS7B, COPS8, COX7A2, COX7B, CRAT, CSAD, CYP2E1, DCAF11, DCSTAMP, DICER1, DLGAP2, DNASE1L2, DNMT1, DOCK6, DSTNP2, DTNA,
DTX2, DYNC1LI2, DYRK2, EFCAB11, EI24, EN1, ENDOU, ENPP1, FAM234B, FBXO7, FERMT2, FOXC2, GJD2, GPALPP1, GSAP, GUF1, HACL2, HAVCR1, HERC6, HSPA13, HSPA1L, HSPB6, HUNK, HUS1, IBTK,
ICAM2, ID3, ID4, IDH3A, IDH3B, IDH3G, IDUA, IFT122, IFT81, IGFBP1, IGHM, IGHMBP2, IGSF3, IL12A, IL16, IL17RC, INSL4, INTS9, INVS, ITGA2, ITGA2B, ITGA4, ITGB1BP1, ITGB5, ITGBL1,
ITM2B, ITPK1, ITPR1, JAK3, JMJD7, KAZALD1, KBTBD11, KCNA2, KCND3, KCNK7, KCNMA1, KCNN4, KCNQ2, KCTD7, KDM4A, KDM4C, KDM5B, KERA, KHSRP, KIAA0319, KIAA0509, KIF18B, KIF22, KLHL20, KLK13,
KRT19P2, LAMA1, LAMB4, LAMC3, LAMP2, LASP1, LIG3, LILRA2, LILRA6, LILRB3, LMX1B, LOC100508797, LOX, LOXL2, LRTM1, MAP3K7, MAP4K1, MAPK14, MAPK1IP1L, MAPKBP1, MAPRE3, MARCHF1, MARF1, MARS1, MDH1,
MFNG, MGRN1, MIS18A, MLEC, MPP3, MRFAP1L1, MRM1, MRPL24, MSX1, MTCL2, MTMR8, NAP1L1, NASP, NAV2, NCR1, NEU2, NFKBIB, NOS2, NOX1, NOX4, NPAS1, NPAS2, NPHP1, NPHP4, NPHS1,
NPM1, NPRL3, NR0B1, NR0B2, NR4A1, NR4A3, NRXN2, NSUN5, NSUN5P1, NTRK2, NUPR1, NUSAP1, OAT, OCEL1, OGFRL1, OGT, OLFML2B, OPRM1, OPRPN, OR10J1, OR1D2, OR7A5, P2RX5, P2RY14, P2RY2,
P4HA2, PAGR1, PATJ, PAX4, PCNA, PDE3B, PDK3, PGGT1B, PIH1D1, PIN1P1, PIP, PIP4K2A, PKLR, PLCB3, PLCE1, PLIN3, PNP, POLR2I, PPFIBP2, PPIA, PPP1R13L, PPP1R7, PPP2R3C, PPP3R1, PRAMEF11,
PRAMEF12, PRCP, PRDM5, PRDM9, PRDX3, PRKCI, PRPF18, PRR14, PSG3, PTGDR, PTMA, PTPN22, PTPRB, PYY, RAB3GAP1, RAB3GAP2, RAD50, RBCK1, RBFOX1, RBM42, RELB, RETSAT, RREB1, RSU1, RTN3,
SEC63, SEPTIN6, SFRP1, SIGLEC8, SLC17A7, SLC26A1, SLC27A3, SNX3, SOS2, SPICE1, SRCAP, SULT1E1, SYTL2, TADA3, TAF1A, TAF1D, TALDO1, TANC2, TAPBPL, TBC1D1, TBC1D9B, TCF12, TCF3, TCP10L3, TCP11L1,
TCTA, TEAD3, TFAP2A, TGM2, TGM3, TGM5, THOC2, THRA, TIMP3, TLE4, TM4SF1, TM6SF1, TM9SF1, TMT1A, TRAM2, TRIM3, TSKU, TXNRD1, UBAP2L, UBE2C, UGCG, ULK2, WASHC3, WASHC4, WDR59,
WFDC8, WSB1, WWC2, YME1L1, YRDC, ZBTB24, ZCCHC24, ZKSCAN4, ZNF329, ZNF362, ZNF492, ZNF493, ZNRF4, ZSCAN32, ZZEF1, ZZZ3

Down-regulated or lower (256):
ABCD1, ACAP1, ADAM28, ADAMTS12, ADAMTS2, ADCY10, ADCY2, ADGRB3, ADGRF5, ADH5, ADM, AGRP, AIM2, AKAP8, AKR1C1, ALAD, ALMS1, ALX3, AMACR, AMBN, AMMECR1, AMPD3, ANKRD55, AOC4P, AOPEP,
AP2S1, APOBR, APOC2, APOC4, APP, ARHGAP25, ARID1A, ARIH2, ARMCX6, ARNT2, ARPP19, ARSL, ASAP3, ASB1, ASCC3, ASIC2, ASPH, ASPHD1, ASXL1, ATF7IP, ATP2A3, ATP5MJ, ATP6V1D, ATXN1, ATXN7L1,
BABAM2, BACE2, BACH1, BCAT1, BCR, BFAR, BHLHE40, BIRC2, BLMH, BMP7, BMS1, BNC1, BOP1, BTC, C2CD2, CA14, CA7, CACFD1, CACYBP, CADM4, CAMSAP1, CASP2, CASP3, CCDC106, CCHCR1,
CCL18, CCNL2, CCR10, CD69, CD86, CDC42SE1, CDK14, CDKL5, CEACAM5, CEBPE, CENPC, CEP83, CHI3L1, CHIC2, CHMP1B, CISD1, CLDN7, CLXN, CNOT4, COASY, COL1A1, COL4A6, COL5A1, COL8A1, COMP,
COMT, COPB2, CPS1, CPSF1, CREB3, CREBBP, CROCC, CSNK1A1, CSRP1, CSTF1, CTNND1, CTR9, CYB5B, CYFIP2, CYP17A1, CYP19A1, CYP1A1, CYP2C8, CYP2D6, CYP3A43, CYTL1, DAXX, DDX18, DDX28, DDX3X,
DEGS1, DEPDC1, DEPDC5, DHFR, DHRS2, DIAPH1, DIAPH2-AS1, DMAC2L, DNAH17, DNAH3, DNAI2, EBP, EGR4, EHMT1, EIF4A1, ELAVL1, ELF5, EML3, EPO, EPX, ESPL1, ESR1, ESRRA, ESS2, ETS2,
ETV1, EVA1B, EVX1, EWSR1, FAM13A, FAM215A, FAM3A, FBXO11, FBXW4P1, FBXW7, FERMT1, FGF20, FGFR1, FGFR2, FKBPL, FLOT1, FLRT2, FOXG1, FOXO1, FPGT, GAA, GABRA4, GAREM1, GAST, GCAT,
GEMIN8, GFER, GGA1, GGCX, GGTLC2, GHRHR, GMPS, GNG11, GNL3LP1, GNPDA1, GPRC5B, GPX7, GRAMD1C, GRN, GTPBP4, HADHB, HAMP, HDC, HFE, HHEX, HIKESHI, HLA-DMA, HMG20B, HPRT1, HROB,
HSPB1, IARS2, IL1B, IL4R, IQGAP1, JADE2, KHDC4, LINC01558, LRP10, MAGEB2, MAMLD1, NGRN, NPRL2, OXCT1, PHKG2, PLK1, PLOD3, PLS1, PLSCR3, PPIL2, PPP1R17, PRR15L, PRR7, PSMC6, PSME2,
PTGDR2, PTK2B, PVRIG, RAB11B, RAB21, RAB31, RAI14, RALA, RHOV, RPN1, RUVBL1, SDHB, SH3BP5, SLC25A14, SOCS2, STAT5B, SUGCT, SYPL1, TBXA2R, TFDP1, TIAM1, TMCO1, TNFRSF4, TOR4A, TSPAN3,
TSPAN6, TXNL4B, YJU2, ZMIZ1, ZMYM2, ZNF451
